Organism: Mus musculus
Source: Enrichr library Aging Perturbations from GEO
Set type: genes differentially expressed between older and younger samples
Resource: http://www.ncbi.nlm.nih.gov/geo/

Up-regulated or higher (449):
2610042L04Rik, 5031439G07Rik, Abca2, Abcd3, Acly, Aco2, Adprh, Agrn, Ahi1, Aimp1, Akirin2, Aldh1a1, Anapc5, Ank3, Anxa5, Dao, Ap1s1, Hap1, Aplp2, Apod, Aqp4, Arf1, Arf5, Arfgap2, Arglu1,
Arl2bp, Arl6ip1, Arln, Atox1, Atp1b3, Atp5c1-ps, Atp5f1c, Atp5f1e, Atp5if1, Atp5pf, Atp5po, Atp6v0b, Atp6v0e2, Atp6v1a, Atp6v1d, Atp8a1, Atxn10, B2m, Bbln, BC026585, BC094435, Bin1, Bmyc, Bnip3l, Brox,
Btf3, Bzw1, C1qa, C1qc, C4a, C78339, Ca2, Cacnb2, Camp, Capns1, Cbfb, Cd47, Cd63, Cdk2ap1, Cirbp, Ckap5, Clcn4, Cnbp, Cnn3, Cntn1, Col1a2, Copa, Copb2, Cops8, Cox17,
Cox7a2, Cox7a2l, Cox7b, Cpne3, Cript, Crlf3, Cryl1, Cs, Csde1, Csnk1e, Csnk2b, Cstf2, Ctnnb1, Ctnnd2, Ctss, Cul1, Cyb5a, Cyc1, Cyfip2, Dbi, Dcn, Dctn3, Ddr1, Ddx3y, Ddx5,
Dhrs1, Dnajc10, Dnajc7, Dock9, Dpp6, Dstn, Dync1i1, Efnb3, Eif1, Eif3c, Eif3k, Eif3m, Eif5, Elob, Elovl5, Elp3, Enpp2, Entpd4, Epc1, Eps15, Erdr1x, Erh, Esd, Etv1, Evi2a,
Fabp5, Fbxw7, Fkbp1a, Fkbp2, Fkbp8, Flii, Flot2, Fmc1, Ftl1-ps2, Rufy3, Gabarap, Gabra2, Gabrb1, Gabrg2, Gas5, Gdi1, Gh, Ghitm, Glg1, Glra1, Gm10221, Gm11353, Gm11847, GM20341, Gm3724,
Gm9222, Gnai2, Gng5, Gpr12, Gpr37l1, Gpx4, Grb2, Grcc10, Gsk3a, Gstm5, H2ac6, H3f3a, H3f3b, Hacd3, Hba-a1, Hbb-b2, Hdhd2, Hdlbp, Herc1, Hgs, Hif1a, Higd2a, Hint1, Hmgb3, Hmgn1,
Hnrnpdl, Hsp90b1, Htra2, Id2, Igf2, Igsf8, Isca1, Itm2b, Jkamp, Kcna1, Kcnma1, Kif22, Kif5b, Klf9, Lamp1, Lmo4, LOC674800, Lrpprc, Lrrc58, Lta4h, Ly6c1, Ly6h, Macf1, Man2c1, Mapk9,
Marchf5, Marchf6, Mark2, Pcm1, Med22, Mef2d, Meg3, Mff, Mir686, Mmp14, Morf4l1, Morf4l2, Mrpl18, Mrpl30, Mtch2, Mycbp2, Myh14, Nap1l2, Nckap1, Ndufa11, Ndufa13, Ndufa5, Ndufa6, Ndufa7, Ndufa9,
Ndufb11, Ndufb2, Ndufb3, Ndufb5, Ndufb6, Ndufb7, Ndufb8, Ndufb9, Ndufc1, Ndufs5, Ndufs6, Ndufv1, Necap1, Nfix, Ngp, Nisch, Npm1, Nr1d2, Nrcam, Nrip1, Nsf, Nsg2, Ntsr2, Nucleolin, Nudt3,
Nudt4, Nutf2, Oaz1-ps, Ogdh, Pabpc1, Pabpn1, Pacsin1, Pafah1b1, Paqr7, Pcbp1, Pcbp2, Pcdhga10, Pdgfa, Pdha1, Pdhb, Penk, Pisd, Pkp4, Plekhb2, Polr2g, Polr2m, Ppp1r21, Ppp2r2b, Ppp2r5c, Ppp3ca,
Ppp3r1, Pptc7, Prdx5, Prkaca, Prkcb, Psat1, Psma2, Psma3, Psma5, Psmb2, Psmb3, Psmb5, Psmb6, Psmc6, Psmd1, Psmd6, Ptp4a1, Ptprd, Ptprs, Pura, Qki, Rab10, Rab18, Rab24, Rab5a,
Rab6a, Rabac1, Ramac, Ramp1, Ran, Rap1gap, Rap1gds1, Rbbp7, Rbm3, Rbx1, Rere, Resp18, Retreg1, Rmnd5a, Rnasek, Rnaset2a, Rnf11, Rnf13, Rnf14, Rnf141, Rnf167, Rnf181, Rnf208, Rnf5, Rpl10,
Rpl10a, Rpl13, Rpl18, Rpl22l1, Rpl23a, Rpl28, Rpl34, Rpl36, Rpl6, Rpl7, Rpl8, Rplp0, Rplp1, Rps15a, Rps16-ps2, Rps17, Rps18-ps6, Rps19, Rps23, Rps26, Rps27a, Rps27rt, Rps3, Rps3a1, Rps5,
Rps7, Rsrp1, Rxrb, S100a6, S100a8, S100a9, S100b, Saraf, Sbds, Scd1, Scg5, Sdhb, Sdhd, Sec61a2, Selenof, Selenot, Senp3, Septin7, Sf3b1, Sft2d1, Sgce, Slc20a1, Slc25a17, Slc4a4, Smdt1,
Smim14, Snap47, Sncb, Snhg11, Snrpd2, Snx3, Son, Sparc, Spns1, Sptbn1, Srebf1, Srp14, Srsf5, Ssbp2, Sst, Stmn1, Strap, Sumo1, Sumo3, Syp, Syt1, Syt11, Taf9-ps, Tagln3, Tango2,
Tcf4, Tfrc, Thy1, Timm8b, Tkt, Tmed7, Tmem250, Tmx2, Tnks2, Tnpo2, Tnpo3, Tomm7, Tpgs2, Tpp1, Trappc2l, Trim37, Trnt1, Tro, Tsc22d4, Tsnax, Tspan7, Tssc4, Ttc3, Tubb5, Tyrobp,
Ubap1, Ubl3, Ubl5, Ublcp1, Ubr4, Ugt8a, Unc50, Uqcr10, Uqcrc2, Uqcrq, Vbp1, Vkorc1, Vmp1, Vps28, Vps51, Vsnl1, Washc2, Wsb1, Ybx1, Zbtb20, Zcrb1, Zfand6, Zfp385a, Zmynd11

Down-regulated or lower (151):
Slc6a1, Gm14326, Pdia3, Apoe, Mt3, Gm10845, Fscn1, Rps6, Gng3, Mrfap1, Eef1a1, Rpl19, Jund, Hsp90aa1, Hpcal1, Pcsk1n, Wdr1, Ubc, Snrp1c-ps2, Ncdn, Pgk1, Gnas, Hspa1a, Actg1, Uchl1,
Gm15772, Eid1, Slc6a9, Dusp1, Fth1, Ociad1, App, Ppp2r1a, Mdh2, Eef1a2, Ubb, Cd81, H2az1, Hk1, Rps11, Ptms, Rps28, Srsf6, Scd2, Rps24, Ctsd, Pkm, Kcnab2, Zwint, Tuba1b,
Mal, Eno1b, Glul, Osbpl5, Cst3, Tsc22d1, Rac1, Marcksl1, Gapdh, Ddit4, Prkar1a, Snrpb, Ywhag, Laptm4a, Tpt1, Hspa8, Ywhaz, Cox6a1, Sgk1, Mt2, Rpa1, Dusp2, Tubb4a, Rtn3, Hoxb8,
Pcid2, Acta1, Rpl21, Rpl41, Ptma, Cd164, Prnp, GM19558, Slc25a4, Tuba1c, Ckb, Cpe, Eif1b, Cplx1, Dynll2, Gfap, Chmp5, Ldhb, Sypl1, Ndfip1, Prdx3, Snap25, Hspa5, Actb, Atp5f1a,
Hsp90ab1, Chpf, Ndrg4, Hspa1b, Plk3, Rhob, Gja1, Atp5mk, Calm1, Tubb3-ps1, Hdac2, Rps2, Ywhah, Aldoc, Tuba1a, Itm2c, Nsa2, Sdc4, Sprr1b, Prpsap1, Med27, Basp1, Sdhc, Eef2, Idi1,
Ptgds, Calm2, Nefh, Hbb-b1, Hsph1, Atp6v1c1, Mat2a, Atp6v0c, Nptn, Anapc11, Aldoa, Prepl, Plp1, Rtn1, Ppia, Hmgcs1, Rpl5, Dynll1, Mt1, Tradd, Tmsb4x, Eif4a2, Cox7c, Dnajb1, Gm4983,
Cog6

Set: Mouse spinal cord 9 months vs 12 months GDS967 aging:331
Study: GDS967
